# BRD-K37687095_AZD-8330_HT29_24_h_10_um

Organism: Homo sapiens
Source: Harmonizome dataset LINCS L1000 CMAP Signatures of Differentially Expressed Genes for Small Molecules
Set type: small molecule perturbation
Association: gene-small molecule associations by differential expression of gene following small molecule perturbation
Measurement: gene expression by L1000 assay

Increased expression (162):
SCNN1A PIK3R3 PRR15L SLC26A2 EFHC1 MXI1 VTCN1 RAB29 MINDY1 SNX2 OLFM4 PTPRK H2AC6 HADHB CFD GSDMB GOLPH3L MVP SYBU ELF1 MAN1C1 CFI MGST3 PIK3R1 TPP1
MAN1A1 RARRES1 KDM3A FMO5 RAB9A BCL6 MUC16 KLHL24 SCGB2A1 CAT EPB41L4B ZKSCAN1 CCNG1 ERBB4 REG1A CLIC5 BASP1 PECAM1 BEX4 GSN DNAJB2 FOXO3 PDZK1IP1 ACKR3 PBLD
H2BC5 UCP2 N4BP2L2 NMRK1 SLC44A4 WIPI1 ANXA4 SLC3A1 PSMB8 LXN SCPEP1 LY75 FOLR1 SAT1 ABCA5 ASAH1 GABARAP IGBP1 SELENBP1 PDZK1 YPEL5 IDS CCNG2 ELF3 HLA-E
CFB DEPTOR BEX1 1060P11.3 HBP1 PNRC1 RRAGC MME ADH1C LCN2 ARMCX1 IDH1 DDAH2 ENPP4 PSAP TSC22D3 TRIM2 SLPI VAT1 RHOQ WBP1L SLC25A14 BNIP3L FOXO4 CEBPA
HECA ADD3 JCHAIN TMPRSS3 FGFR2 PROS1 WFDC2 SULT1A1 HILPDA KRT7 KRCC1 GABRP PDCD4 DEPP1 DECR1 FTH1 NRIP1 CALCOCO1 DIAPH2 VWA5A GRAMD1C ARMCX3 PBXIP1 SOS2 FCGBP
LAMP2 SOX4 NCOA2 ACSF2 CDKN1C TP53TG1 MAOA DEFB1 CBLB TXNIP MTSS1 DDX17 FKBP1B SEL1L3 QPRT ERBB3 TTC3 EFNA1 ORAI3 AMACR SI FUCA1 PHYH PBX1 SESN1
SKAP2 GPX3 PROM1 REEP1 SH3BGRL HMOX1 RBKS MDK HEBP1 PIK3IP1 SH3YL1 CCPG1

Decreased expression (159):
ABCE1, ADORA2B, AMD1, AQP3, ASF1B, ASNS, ASPM, ATF5, AURKA, AURKB, BIRC5, BOP1, BYSL, C1QBP, CCDC86, CCN1, CCNA2, CCNB2, CCND1, CCT5, CD320, CDC20, CDC25A, CDC45, CDC6,
CDCA4, CDK1, CDKN3, CEMIP, CENPN, CENPU, CEP55, CHEK1, CHEK2, CIT, COL3A1, CSE1L, CTPS1, CXCL9, DDX21, DKK1, DLGAP5, DPH2, DTL, DUSP6, ECT2, EIF1AX, EIF2S1, EIF4EBP1, ELOVL6,
ENO1, EREG, EXO1, FABP5, FAM216A, FBL, FEN1, FOSL1, FOXM1, FST, GAL, GEMIN4, GINS1, GINS2, GRWD1, H2AX, HOPX, HPRT1, HSPA8, HSPD1, IER3, IFRD2, INPP1, IPO7, ITGB5,
KRT18, LIG1, LMNB2, LOXL1, MAD2L1, MCM10, MCM2, MCM3, MCM4, MCM5, MCM6, MCM7, MELK, MKI67, MRPS2, MRTO4, MTCL1, MTHFD1, MYBL2, MYC, NAT10, NLE1, NME1, NOLC1, NOP16,
NOP56, NPM3, ODC1, OIP5, PA2G4, PAICS, PBK, PCLAF, PDSS1, PFAS, PFKP, PHLDA1, PHLDA2, PLK1, PNP, POLE2, POLR1G, POLR3K, PPAT, PPRC1, PRC1, PRF1, PRMT1, PTGS2, PUM3,
PYCR1, RAD51, RAN, RANBP1, RFC3, RFC5, RRM2, RRP12, RRP15, RRS1, RUVBL1, SERPINE2, SFN, SKP2, SPINK5, SRM, SUV39H1, SYNCRIP, TIAM1, TIPIN, TK1, TMEM158, TMPO, TPX2, TRIP13,
TSPAN4, TSR1, TUBB2A, TYMS, UBE2C, UBE2S, UCK2, VRK1, ZWINT
